Gene list: CPC014 PHH 24H-g3420-10.0
Species: Homo sapiens
Database: Enrichr library LINCS L1000 Chem Pert
Set type: genes differentially expressed after treatment with a drug or compound
Resource: https://clue.io/

Up-regulated or higher (27):
ARID1A, POLR1HASP, ZNF84, ARHGAP26, ADCY2, ZSCAN12, PPIL2, CD4, IL1A, LSM6, ZNF839, NR0B1, ULK2, ZPBP, CXCR4, ZNHIT1, CAP2, ZYX, ITIH4, ZNF93, KIF25, BHMT, ZRSR2, ZZEF1, ZNRF4,
AMDHD2, ZP2

Down-regulated or lower (39):
- ABHD2 (abhydrolase domain containing 2, acylglycerol lipase)
- ADRA1A (adrenoceptor alpha 1A)
- AP1M2 (adaptor related protein complex 1 subunit mu 2)
- APMAP (adipocyte plasma membrane associated protein)
- ASB4 (ankyrin repeat and SOCS box containing 4)
- ATF7IP (activating transcription factor 7 interacting protein)
- ATP2A3 (ATPase sarcoplasmic/endoplasmic reticulum Ca2+ transporting 3)
- ATP2B2 (ATPase plasma membrane Ca2+ transporting 2)
- B4GALT4 (beta-1,4-galactosyltransferase 4)
- BBS7 (Bardet-Biedl syndrome 7)
- BCL10 (BCL10 immune signaling adaptor)
- BCL11A (BCL11 transcription factor A)
- BMAL1 (basic helix-loop-helix ARNT like 1)
- CCHCR1 (coiled-coil alpha-helical rod protein 1)
- CD163 (CD163 molecule)
- CDC14B (cell division cycle 14B)
- CDC23 (cell division cycle 23)
- CERS4 (ceramide synthase 4)
- CIAO3 (cytosolic iron-sulfur assembly component 3)
- CLDN11 (claudin 11)
- COQ8A (coenzyme Q8A)
- CREB3L1 (cAMP responsive element binding protein 3 like 1)
- CTRB2 (chymotrypsinogen B2)
- CTTN (cortactin)
- DENR (density regulated re-initiation and release factor)
- DICER1 (dicer 1, ribonuclease III)
- DNM1 (dynamin 1)
- DOCK6 (dedicator of cytokinesis 6)
- ENPP1 (ectonucleotide pyrophosphatase/phosphodiesterase 1)
- FAM184A (family with sequence similarity 184 member A)
- GNAS (GNAS complex locus)
- GNG5 (G protein subunit gamma 5)
- HLA-DRA (major histocompatibility complex, class II, DR alpha)
- IFNA2 (interferon alpha 2)
- LIG3 (DNA ligase 3)
- SMARCA4 (SWI/SNF related BAF chromatin remodeling complex subunit ATPase 4)
- STAT5B (signal transducer and activator of transcription 5B)
- TMEM230 (transmembrane protein 230)
- ZDHHC6 (zDHHC palmitoyltransferase 6)
